CRCGN014_HEPG2_3H:G15
Homo sapiens, Harmonizome dataset Carcinogenome Chemical Perturbation Carcinogenicity Signatures

(2's,6r,7r,z)-7-hydroxy-3',6,7,14-tetramethyl-2,9-dioxa-14-azaspiro[bicyclo[9.5.1]heptadec[11]ene-4,2'-oxirane]-3,8,17-trione 19.93 um perturbation at 3 h in HEPG2 (Carcinogenome)

Set type: small molecule perturbation
Association: gene-small molecule perturbation associations by differential expression of gene following small molecule perturbation
Measurement: gene expression by L1000 assay

Increased expression (43):
- PPARG (peroxisome proliferator activated receptor gamma)
- ABCC5 (ATP binding cassette subfamily C member 5)
- ABHD6 (abhydrolase domain containing 6, acylglycerol lipase)
- MAP7 (microtubule associated protein 7)
- TIAM1 (TIAM Rac1 associated GEF 1)
- DCUN1D4 (defective in cullin neddylation 1 domain containing 4)
- LCN2 (lipocalin 2)
- BACE2 (beta-secretase 2)
- DYNLT3 (dynein light chain Tctex-type 3)
- CXCL2 (C-X-C motif chemokine ligand 2)
- PNKP (polynucleotide kinase 3'-phosphatase)
- UBQLN2 (ubiquilin 2)
- ZBTB18 (zinc finger and BTB domain containing 18)
- HSPA1A (heat shock protein family A (Hsp70) member 1A)
- CLPX (caseinolytic mitochondrial matrix peptidase chaperone subunit X)
- INTS3 (integrator complex subunit 3)
- MLLT11 (MLLT11 transcription factor 7 cofactor)
- PTGS2 (prostaglandin-endoperoxide synthase 2)
- RRS1 (regulator of ribosome synthesis 1)
- ARID4B (AT-rich interaction domain 4B)
- NUDT9 (nudix hydrolase 9)
- LPAR2 (lysophosphatidic acid receptor 2)
- MELK (maternal embryonic leucine zipper kinase)
- NR1H2 (nuclear receptor subfamily 1 group H member 2)
- STIMATE (STIM activating enhancer)
- VAV3 (vav guanine nucleotide exchange factor 3)
- E2F2 (E2F transcription factor 2)
- MMP3 (matrix metallopeptidase 3)
- ST3GAL5 (ST3 beta-galactoside alpha-2,3-sialyltransferase 5)
- HAT1 (histone acetyltransferase 1)
- RPP38 (ribonuclease P/MRP subunit p38)
- CEP57 (centrosomal protein 57)
- MYLK (myosin light chain kinase)
- MMP1 (matrix metallopeptidase 1)
- PRR15L (proline rich 15 like)
- GATA3 (GATA binding protein 3)
- TGFBR2 (transforming growth factor beta receptor 2)
- CCP110 (centriolar coiled-coil protein 110)
- NOSIP (nitric oxide synthase interacting protein)
- H2BC12 (H2B clustered histone 12)
- SLC25A14 (solute carrier family 25 member 14)
- CBR3 (carbonyl reductase 3)
- SELE (selectin E)

Decreased expression (33):
- PCNA (proliferating cell nuclear antigen)
- SLC7A5 (solute carrier family 7 member 5)
- ZNF586 (zinc finger protein 586)
- TLR4 (toll like receptor 4)
- TLCD3A (TLC domain containing 3A)
- EIF5 (eukaryotic translation initiation factor 5)
- LDHD (lactate dehydrogenase D)
- CDC20 (cell division cycle 20)
- ISOC1 (isochorismatase domain containing 1)
- SUPV3L1 (Suv3 like RNA helicase)
- CNDP2 (carnosine dipeptidase 2)
- IARS2 (isoleucyl-tRNA synthetase 2, mitochondrial)
- ADI1 (acireductone dioxygenase 1)
- OXA1L (OXA1L mitochondrial inner membrane insertase)
- HSD17B11 (hydroxysteroid 17-beta dehydrogenase 11)
- TXNDC9 (thioredoxin domain containing 9)
- VAT1 (vesicle amine transport 1)
- MRPS2 (mitochondrial ribosomal protein S2)
- THAP11 (THAP domain containing 11)
- HERPUD1 (homocysteine inducible ER protein with ubiquitin like domain 1)
- WASHC4 (WASH complex subunit 4)
- NLGN1 (neuroligin 1)
- ZNF132 (zinc finger protein 132)
- ABCF1 (ATP binding cassette subfamily F member 1)
- WDR41 (WD repeat domain 41)
- FGFR4 (fibroblast growth factor receptor 4)
- GNAS (GNAS complex locus)
- AURKB (aurora kinase B)
- SNX11 (sorting nexin 11)
- TSPAN4 (tetraspanin 4)
- GALNT14 (polypeptide N-acetylgalactosaminyltransferase 14)
- DNAJB9 (DnaJ heat shock protein family (Hsp40) member B9)
- EPS8L2 (EPS8 signaling adaptor L2)
